Organism: Homo sapiens
Source: Harmonizome dataset NIBR DRUG-seq U2OS MoA Box Gene Expression Profiles
Set type: drug perturbation
Association: gene-drug perturbation associations by differential expression of gene following drug perturbation
Measurement: gene expression by RNA-seq

Increased expression (26):
RPL37 RPLP1 TMSB10 RPS29 FAU MZT2A RPS21 MZT2B RPLP2 NAA38 NDUFB7 RPS17 RPL32 UBA52 ROMO1 ATP5F1E SERF2 MT1E RPL38 UBC MRPL13 RPL35 ATOX1 DDTL MYL12B
LRR1

Decreased expression (33):
- NFKBIA (NFKB inhibitor alpha)
- RPL11 (ribosomal protein L11)
- RBPJ (recombination signal binding protein for immunoglobulin kappa J region)
- LRRC37B (leucine rich repeat containing 37B)
- RXYLT1 (ribitol xylosyltransferase 1)
- ALDH9A1 (aldehyde dehydrogenase 9 family member A1)
- UBAP2 (ubiquitin associated protein 2)
- MYL6 (myosin light chain 6)
- WTAP (WT1 associated protein)
- HRNR (hornerin)
- SPG21 (SPG21 abhydrolase domain containing, maspardin)
- CMTM3 (CKLF like MARVEL transmembrane domain containing 3)
- SAV1 (salvador family WW domain containing protein 1)
- ZNF740 (zinc finger protein 740)
- SMG1 (SMG1 nonsense mediated mRNA decay associated PI3K related kinase)
- TARDBP (TAR DNA binding protein)
- TOR1B (torsin family 1 member B)
- FRMD5 (FERM domain containing 5)
- GOLGA4 (golgin A4)
- C1orf216 (chromosome 1 open reading frame 216)
- FAM241B (family with sequence similarity 241 member B)
- GFM2 (GTP dependent ribosome recycling factor mitochondrial GFM2)
- FLII (FLII actin remodeling protein)
- CERS6 (ceramide synthase 6)
- CCNI (cyclin I)
- STYXL1 (serine/threonine/tyrosine interacting like 1)
- SNX9 (sorting nexin 9)
- HNRNPA2B1 (heterogeneous nuclear ribonucleoprotein A2/B1)
- LAPTM4B (lysosomal protein transmembrane 4 beta)
- KRT81 (keratin 81)
- ADCY6 (adenylate cyclase 6)
- PMEPA1 (prostate transmembrane protein, androgen induced 1)
- DNAJC11 (DnaJ heat shock protein family (Hsp40) member C11)

Set: AD-41-WB70_0.1uM
Dose=0.1uM, {5-[2-(2,6-Dichloro-phenyl)-3H-benzoimidazol-5-yl]-[1,3,4]oxadiazol-2-yl}-(6-methyl-pyridin-3-yl)-amine, Diacylglycerol Acyltransferase type 1 (DGAT-1) Inhibitors targeting DGAT1 (Novartis, 25235948)
Link: https://pubchem.ncbi.nlm.nih.gov/compound/25235948
